Radotinib_COLO 205
Homo sapiens, Harmonizome dataset Tahoe Therapeutics Tahoe 100M Perturbation Atlas

Radotinib perturbation in COLO 205 cell line (Tahoe Therapeutics)

Set type: drug perturbation
Association: gene-drug perturbation associations by differential expression of gene following drug perturbation
Measurement: gene expression by RNA-seq

Increased expression (100):
- LMO7 (LIM domain 7)
- MYO1E (myosin IE)
- MACC1 (MET transcriptional regulator MACC1)
- EGR1 (early growth response 1)
- SYNE2 (spectrin repeat containing nuclear envelope protein 2)
- FOS (Fos proto-oncogene, AP-1 transcription factor subunit)
- AKAP13 (A-kinase anchoring protein 13)
- TMC5 (transmembrane channel like 5)
- TSC22D1 (TSC22 domain family member 1)
- VMP1 (vacuole membrane protein 1)
- EZR (ezrin)
- FTH1 (ferritin heavy chain 1)
- IGFBP3 (insulin like growth factor binding protein 3)
- PPP1R15A (protein phosphatase 1 regulatory subunit 15A)
- DIAPH1 (diaphanous related formin 1)
- ERBIN (erbb2 interacting protein)
- EPS8 (EGFR pathway substrate 8, signaling adaptor)
- TJP1 (tight junction protein 1)
- VEGFA (vascular endothelial growth factor A)
- CCNL1 (cyclin L1)
- BAIAP2L1 (BAR/IMD domain containing adaptor protein 2 like 1)
- SLC2A1 (solute carrier family 2 member 1)
- PKM (pyruvate kinase M1/2)
- SPTBN1 (spectrin beta, non-erythrocytic 1)
- SEPTIN9 (septin 9)
- SRRM2 (serine/arginine repetitive matrix 2)
- SIPA1L2 (signal induced proliferation associated 1 like 2)
- IGF2BP2 (insulin like growth factor 2 mRNA binding protein 2)
- ITGA6 (integrin subunit alpha 6)
- LRCH1 (leucine rich repeats and calponin homology domain containing 1)
- POTEF (POTE ankyrin domain family member F)
- SHB (SH2 domain containing adaptor protein B)
- BCL2L1 (BCL2 like 1)
- CYSTM1 (cysteine rich transmembrane module containing 1)
- FHL2 (four and a half LIM domains 2)
- NCOR2 (nuclear receptor corepressor 2)
- MCL1 (MCL1 apoptosis regulator, BCL2 family member)
- CTNNB1 (catenin beta 1)
- SLK (STE20 like kinase)
- DUSP10 (dual specificity phosphatase 10)
- MLPH (melanophilin)
- DNAJC15 (DnaJ heat shock protein family (Hsp40) member C15)
- CLDN4 (claudin 4)
- HIVEP2 (HIVEP zinc finger 2)
- STAT3 (signal transducer and activator of transcription 3)
- FOSL2 (FOS like 2, AP-1 transcription factor subunit)
- LOC102724023 (glutamine amidotransferase class 1 domain containing 3B)
- PTPN12 (protein tyrosine phosphatase non-receptor type 12)
- RAB7A (RAB7A, member RAS oncogene family)
- YBX3 (Y-box binding protein 3)
- STK24 (serine/threonine kinase 24)
- HSPA9 (heat shock protein family A (Hsp70) member 9)
- RAPGEF2 (Rap guanine nucleotide exchange factor 2)
- WEE1 (WEE1 G2 checkpoint kinase)
- EML4 (EMAP like 4)
- BRD2 (bromodomain containing 2)
- N4BP2L2 (NEDD4 binding protein 2 like 2)
- HMGCS1 (3-hydroxy-3-methylglutaryl-CoA synthase 1)
- ERN1 (endoplasmic reticulum to nucleus signaling 1)
- ZSWIM6 (zinc finger SWIM-type containing 6)
- FOSB (FosB proto-oncogene, AP-1 transcription factor subunit)
- SERPINB1 (serpin family B member 1)
- CDHR2 (cadherin related family member 2)
- LOC112694756 (uncharaterized LOC112694756)
- KYNU (kynureninase)
- GAREM1 (GRB2 associated regulator of MAPK1 subtype 1)
- RFX3 (regulatory factor X3)
- YAP1 (Yes1 associated transcriptional regulator)
- ANXA2 (annexin A2)
- GPRC5A (G protein-coupled receptor class C group 5 member A)
- PDXDC1 (pyridoxal dependent decarboxylase domain containing 1)
- OCLN (occludin)
- CRY1 (cryptochrome circadian regulator 1)
- OXSR1 (oxidative stress responsive kinase 1)
- DNTTIP1 (deoxynucleotidyltransferase terminal interacting protein 1)
- BRD4 (bromodomain containing 4)
- ZBTB43 (zinc finger and BTB domain containing 43)
- ITGB1 (integrin subunit beta 1)
- KMT2E (lysine methyltransferase 2E (inactive))
- ATP2B4 (ATPase plasma membrane Ca2+ transporting 4)
- ZHX2 (zinc fingers and homeoboxes 2)
- CYP3A5 (cytochrome P450 family 3 subfamily A member 5)
- EIF4G1 (eukaryotic translation initiation factor 4 gamma 1)
- ANXA11 (annexin A11)
- PDZD8 (PDZ domain containing 8)
- PBX4 (PBX homeobox 4)
- AP1AR (adaptor related protein complex 1 associated regulatory protein)
- NBR1 (NBR1 autophagy cargo receptor)
- ANKRD18A (ankyrin repeat domain 18A)
- FZR1 (fizzy and cell division cycle 20 related 1)
- MAML2 (mastermind like transcriptional coactivator 2)
- TPM3 (tropomyosin 3)
- DSPP (dentin sialophosphoprotein)
- PADI1 (peptidyl arginine deiminase 1)
- CXCL8 (C-X-C motif chemokine ligand 8)
- PRSS22 (serine protease 22)
- FAT1 (FAT atypical cadherin 1)
- SKIL (SKI like proto-oncogene)
- AFAP1L2 (actin filament associated protein 1 like 2)
- CEMIP (cell migration inducing hyaluronidase 1)

Decreased expression (100):
TPT1, HSPA5, HSP90B1, PTMA, HLA-B, PARP14, GAPDH, RUNX1, STAT1, BTBD9, EGLN3, RNF213, ATP1B1, XAF1, ARHGAP26, H1-0, GFPT1, GMDS, LCN2, PATJ, SQSTM1, B2M, ZMYND8, INTS6, EXT1,
RHOBTB3, RRBP1, CANX, MBNL2, DNAJC3, NPSR1, NDRG1, PARP4, IRF1, AHNAK, PERP, RBM39, HNRNPA2B1, EPCAM, TNRC6B, IFI6, TXNIP, VCL, ARL6IP1, HLA-C, RPS24, TOP2A, ARHGAP5, ZMYM2, GCLC,
SLC12A2, XRN1, RIGI, RPS6, RNF43, FUS, GNAS, AP3B1, HCN1, RPL35A, EHF, SPATS2L, TAS2R14, RPL34, DIAPH3, RPLP1, KDM3A, CHST11, ATXN1, SNTB1, RPS8, TRIO, IFI27, UBC, PRKCA,
HSP90AA1, EPSTI1, RAB1A, ANKRD10, AGAP1, ANXA4, PRELID2, IRF2BP2, TMSB10, BRCA2, HMGB1, UGDH, TM9SF2, CALR, MKI67, S100A6, ARL4C, RPL11, NT5C3A, RAD21, SP100, PDIA4, SBF2, PAN3, SAMD12
